CPC009 VCAP 24H-BRD-K15716662-10.0
Homo sapiens, Enrichr library LINCS L1000 Chem Pert

Set type: genes differentially expressed after treatment with a drug or compound
Resource: https://clue.io/

Up-regulated or higher (55):
- APOC4 (apolipoprotein C4)
- JUN (Jun proto-oncogene, AP-1 transcription factor subunit)
- ADH5 (alcohol dehydrogenase 5 (class III), chi polypeptide)
- CEP85 (centrosomal protein 85)
- COL8A2 (collagen type VIII alpha 2 chain)
- ANGPT2 (angiopoietin 2)
- HMOX2 (heme oxygenase 2)
- DYNC2LI1 (dynein cytoplasmic 2 light intermediate chain 1)
- CYP2W1 (cytochrome P450 family 2 subfamily W member 1)
- PTPRJ (protein tyrosine phosphatase receptor type J)
- APOD (apolipoprotein D)
- STX1A (syntaxin 1A)
- STXBP2 (syntaxin binding protein 2)
- RBM15B (RNA binding motif protein 15B)
- PLXNA1 (plexin A1)
- GUCY1B1 (guanylate cyclase 1 soluble subunit beta 1)
- GABRA4 (gamma-aminobutyric acid type A receptor subunit alpha4)
- AKT1 (AKT serine/threonine kinase 1)
- ASGR2 (asialoglycoprotein receptor 2)
- OR10J1 (olfactory receptor family 10 subfamily J member 1)
- DNAH9 (dynein axonemal heavy chain 9)
- RNF34 (ring finger protein 34)
- KDSR (3-ketodihydrosphingosine reductase)
- HSD17B11 (hydroxysteroid 17-beta dehydrogenase 11)
- H1-6 (H1.6 linker histone, cluster member)
- IKBKB (inhibitor of nuclear factor kappa B kinase subunit beta)
- C2CD5 (C2 calcium dependent domain containing 5)
- STK10 (serine/threonine kinase 10)
- CPA4 (carboxypeptidase A4)
- CBLB (Cbl proto-oncogene B)
- CDKN2D (cyclin dependent kinase inhibitor 2D)
- CCL7 (C-C motif chemokine ligand 7)
- INVS (inversin)
- CST6 (cystatin E/M)
- TAF7L (TATA-box binding protein associated factor 7 like)
- BOP1 (BOP1 ribosomal biogenesis factor)
- NSG2 (neuronal vesicle trafficking associated 2)
- HSPH1 (heat shock protein family H (Hsp110) member 1)
- ASH1L (ASH1 like histone lysine methyltransferase)
- GPRASP3 (G protein-coupled receptor associated sorting protein family member 3)
- APOBEC3G (apolipoprotein B mRNA editing enzyme catalytic subunit 3G)
- RRP8 (ribosomal RNA processing 8)
- RAB27A (RAB27A, member RAS oncogene family)
- PPARG (peroxisome proliferator activated receptor gamma)
- CBLL1 (Cbl proto-oncogene like 1)
- POLG2 (DNA polymerase gamma 2, accessory subunit)
- GRID2 (glutamate ionotropic receptor delta type subunit 2)
- CCL25 (C-C motif chemokine ligand 25)
- TOP2A (DNA topoisomerase II alpha)
- CSTA (cystatin A)
- MELK (maternal embryonic leucine zipper kinase)
- BMAL1 (basic helix-loop-helix ARNT like 1)
- DRD2 (dopamine receptor D2)
- ASRGL1 (asparaginase and isoaspartyl peptidase 1)
- BRCA2 (BRCA2 DNA repair associated)

Down-regulated or lower (31):
- DTNA (dystrobrevin alpha)
- HAVCR1 (hepatitis A virus cellular receptor 1)
- CFAP45 (cilia and flagella associated protein 45)
- COCH (cochlin)
- PMS2P5 (PMS1 homolog 2, mismatch repair system component pseudogene 5)
- CBFA2T2 (CBFA2/RUNX1 partner transcriptional co-repressor 2)
- CIZ1 (CDKN1A interacting zinc finger protein 1)
- CLINT1 (clathrin interactor 1)
- FKBP1A (FKBP prolyl isomerase 1A)
- PATJ (PATJ crumbs cell polarity complex component)
- CLCN7 (Cl-/H+ antiporter 7)
- CCND2 (cyclin D2)
- LOX (lysyl oxidase)
- ITIH4 (inter-alpha-trypsin inhibitor heavy chain 4)
- DRAM1 (DNA damage regulated autophagy modulator 1)
- P4HA2 (prolyl 4-hydroxylase subunit alpha 2)
- NAXD (NAD(P)HX dehydratase)
- ITGB3BP (integrin subunit beta 3 binding protein)
- BATF (basic leucine zipper ATF-like transcription factor)
- CEND1 (cell cycle exit and neuronal differentiation 1)
- CLTA (clathrin light chain A)
- INHBE (inhibin subunit beta E)
- EI24 (EI24 autophagy associated transmembrane protein)
- NOTCH1 (notch receptor 1)
- ALG12 (ALG12 alpha-1,6-mannosyltransferase)
- ARHGAP19 (Rho GTPase activating protein 19)
- YRDC (yrdC N6-threonylcarbamoyltransferase domain containing)
- NOX4 (NADPH oxidase 4)
- ODR4 (odr-4 GPCR localization factor homolog)
- POU3F2 (POU class 3 homeobox 2)
- KCNQ3 (potassium voltage-gated channel subfamily Q member 3)
